Organism: Homo sapiens
Source: Harmonizome dataset LINCS L1000 CMAP Signatures of Differentially Expressed Genes for Small Molecules
Set type: small molecule perturbation
Association: gene-small molecule associations by differential expression of gene following small molecule perturbation
Measurement: gene expression by L1000 assay

Increased expression (82):
- 1060P11.3
- AGTR1 (angiotensin II receptor type 1)
- AKR1C1 (aldo-keto reductase family 1 member C1)
- AKR1C2 (aldo-keto reductase family 1 member C2)
- ANPEP (alanyl aminopeptidase, membrane)
- ARG2 (arginase 2)
- AURKA (aurora kinase A)
- AZGP1 (alpha-2-glycoprotein 1, zinc-binding)
- C6orf62 (chromosome 6 open reading frame 62)
- CAPN2 (calpain 2)
- CAV1 (caveolin 1)
- CD9 (CD9 molecule)
- CDC42EP3 (CDC42 effector protein 3)
- CDH1 (cadherin 1)
- CHRDL1 (chordin like 1)
- CRISP3 (cysteine rich secretory protein 3)
- DENND1B (DENN domain containing 1B)
- DKK1 (dickkopf Wnt signaling pathway inhibitor 1)
- EPCAM (epithelial cell adhesion molecule)
- ESYT1 (extended synaptotagmin 1)
- F3 (coagulation factor III, tissue factor)
- FABP4 (fatty acid binding protein 4)
- FCGR2B (Fc gamma receptor IIb)
- FDFT1 (farnesyl-diphosphate farnesyltransferase 1)
- FOSL1 (FOS like 1, AP-1 transcription factor subunit)
- FST (follistatin)
- FSTL1 (follistatin like 1)
- GABRP (gamma-aminobutyric acid type A receptor subunit pi)
- GSN (gelsolin)
- H2AC6 (H2A clustered histone 6)
- H3C10 (H3 clustered histone 10)
- HMGCS1 (3-hydroxy-3-methylglutaryl-CoA synthase 1)
- HNRNPH1 (heterogeneous nuclear ribonucleoprotein H1)
- ID1 (inhibitor of DNA binding 1)
- ITGA6 (integrin subunit alpha 6)
- JAG1 (jagged canonical Notch ligand 1)
- JCHAIN (joining chain of multimeric IgA and IgM)
- KRT14 (keratin 14)
- KRT5 (keratin 5)
- LDLR (low density lipoprotein receptor)
- MAGED2 (MAGE family member D2)
- MBNL2 (muscleblind like splicing regulator 2)
- MICAL2 (microtubule associated monooxygenase, calponin and LIM domain containing 2)
- MIR22HG (MIR22 host gene)
- MSMO1 (methylsterol monooxygenase 1)
- NEB (nebulin)
- NFATC3 (nuclear factor of activated T cells 3)
- NRG1 (neuregulin 1)
- NRP1 (neuropilin 1)
- PDGFC (platelet derived growth factor C)
- PEG10 (paternally expressed 10)
- PEG3 (paternally expressed 3)
- PHLDA1 (pleckstrin homology like domain family A member 1)
- PLAT (plasminogen activator, tissue type)
- PRELP (proline and arginine rich end leucine rich repeat protein)
- PRG2 (proteoglycan 2, pro eosinophil major basic protein)
- RDH11 (retinol dehydrogenase 11)
- RGCC (regulator of cell cycle)
- RNASE1 (ribonuclease A family member 1, pancreatic)
- SARS1 (seryl-tRNA synthetase 1)
- SLC16A3 (solute carrier family 16 member 3)
- SOX9 (SRY-box transcription factor 9)
- STC2 (stanniocalcin 2)
- SULT1A1 (sulfotransferase family 1A member 1)
- TAL1 (TAL bHLH transcription factor 1, erythroid differentiation factor)
- TAX1BP3 (Tax1 binding protein 3)
- TGFB2 (transforming growth factor beta 2)
- TGFBR2 (transforming growth factor beta receptor 2)
- THBS4 (thrombospondin 4)
- TNF (tumor necrosis factor)
- TNNC1 (troponin C1, slow skeletal and cardiac type)
- TNNI2 (troponin I2, fast skeletal type)
- TP53I3 (tumor protein p53 inducible protein 3)
- TPM1 (tropomyosin 1)
- TPP1 (tripeptidyl peptidase 1)
- TUBB6 (tubulin beta 6 class V)
- TXNIP (thioredoxin interacting protein)
- UBE2E3 (ubiquitin conjugating enzyme E2 E3)
- UGDH (UDP-glucose 6-dehydrogenase)
- VEGFA (vascular endothelial growth factor A)
- VTCN1 (V-set domain containing T cell activation inhibitor 1)
- WT1 (WT1 transcription factor)

Decreased expression (64):
SIK1, MOCOS, CLDN10, SORD, TNFAIP3, ME2, PIK3R1, EIF5A, MAP7, TCIM, CCNF, HP, CDK1, SPON2, ETV1, CHL1, PTPRD, SOX4, MAGEA3, COL3A1, ADM, IMPA2, MCM3, FABP5, TPD52,
CXCL5, H2AX, SOD2, NFKBIA, TOP2A, CTBP1, TPD52L1, PDZRN3, SMAD1, MCM5, UCP2, TDO2, BZW2, VAV3, GLUL, FAR2, BAALC, GINS2, CARMIL1, PAICS, DUT, PDE1A, GATM, MYC, MAGEA6,
TYRP1, MCM6, GREM1, SCAF11, NOLC1, RGS2, ZNF652, EPN2, PCLAF, HSPA2, IRX5, NRCAM, PCNA, UQCRH

Gene set: BRD-A22783572_Vinblastine sulfate_HCC515_24.0_h_10.0_um
